Gene set: Top 20 Astrocyte-Enriched Genes PMID26060301
Species: Homo sapiens
Database: Enrichr library HDSigDB Human 2021
Study: PMID:26060301
Set type: gene signatures collected for Huntington's disease research
Resource: https://www.hdinhd.org/

Genes (21):
- ACSBG1 (acyl-CoA synthetase bubblegum family member 1)
- ADGRV1 (adhesion G protein-coupled receptor V1)
- AGT (angiotensinogen)
- AQP4 (aquaporin 4)
- ATP13A4 (ATPase 13A4)
- BMPR1B (bone morphogenetic protein receptor type 1B)
- ETNPPL (ethanolamine-phosphate phospho-lyase)
- FGFR3 (fibroblast growth factor receptor 3)
- GFAP (glial fibrillary acidic protein)
- GJA1 (gap junction protein alpha 1)
- GJB6 (gap junction protein beta 6)
- GPR37L1 (G protein-coupled receptor 37 like 1)
- MGST1 (microsomal glutathione S-transferase 1)
- PRODH (proline dehydrogenase 1)
- RANBP3L (RAN binding protein 3 like)
- SDC4 (syndecan 4)
- SFXN5 (sideroflexin 5)
- SLC25A18 (solute carrier family 25 member 18)
- SLC39A12 (solute carrier family 39 member 12)
- SLC4A4 (solute carrier family 4 member 4)
- SLCO1C1 (solute carrier organic anion transporter family member 1C1)
